CPC013 MCF7 6H-km03472sc-10.0
Homo sapiens, Enrichr library LINCS L1000 Chem Pert

Set type: genes differentially expressed after treatment with a drug or compound
Resource: https://clue.io/

Up-regulated or higher (45):
- ABCA1 (ATP binding cassette subfamily A member 1)
- ABCD3 (ATP binding cassette subfamily D member 3)
- ALDOB (aldolase, fructose-bisphosphate B)
- AMDHD2 (amidohydrolase domain containing 2)
- ATP2B1 (ATPase plasma membrane Ca2+ transporting 1)
- CARMIL1 (capping protein regulator and myosin 1 linker 1)
- CCKAR (cholecystokinin A receptor)
- CCL5 (C-C motif chemokine ligand 5)
- CCND2 (cyclin D2)
- CCR9 (C-C motif chemokine receptor 9)
- COIL (coilin)
- COX7A2 (cytochrome c oxidase subunit 7A2)
- COX7B (cytochrome c oxidase subunit 7B)
- CPS1-IT1 (CPS1 intronic transcript 1)
- CRBN (cereblon)
- CREB1 (cAMP responsive element binding protein 1)
- DTL (denticleless E3 ubiquitin protein ligase adapter)
- EHMT1 (euchromatic histone lysine methyltransferase 1)
- EPS8 (EGFR pathway substrate 8, signaling adaptor)
- FAM234B (family with sequence similarity 234 member B)
- FUBP1 (far upstream element binding protein 1)
- GGCX (gamma-glutamyl carboxylase)
- INTS9 (integrator complex subunit 9)
- ITFG2 (integrin alpha FG-GAP repeat containing 2)
- KAT7 (lysine acetyltransferase 7)
- KHDRBS3 (KH RNA binding domain containing, signal transduction associated 3)
- KRT31 (keratin 31)
- MAU2 (MAU2 sister chromatid cohesion factor)
- MTCL1 (microtubule crosslinking factor 1)
- NCR1 (natural cytotoxicity triggering receptor 1)
- NR2F6 (nuclear receptor subfamily 2 group F member 6)
- NR3C1 (nuclear receptor subfamily 3 group C member 1)
- PROS1 (protein S)
- PRPF18 (pre-mRNA processing factor 18)
- PRY (PTPN13 like Y-linked)
- PTK2B (protein tyrosine kinase 2 beta)
- PVR (PVR cell adhesion molecule)
- USP14 (ubiquitin specific peptidase 14)
- XPNPEP2 (X-prolyl aminopeptidase 2)
- ZNF783 (zinc finger protein 783)
- ZNF79 (zinc finger protein 79)
- ZNF821 (zinc finger protein 821)
- ZNHIT2 (zinc finger HIT-type containing 2)
- ZNHIT3 (zinc finger HIT-type containing 3)
- ZNHIT6 (zinc finger HIT-type containing 6)

Down-regulated or lower (7):
GPX1 AAK1 CUL9 DNTTIP2 RNH1 DKC1 OXCT1
